Astrocyte Gene Module From Human Brain PMID20616000
Homo sapiens, Enrichr library HDSigDB Human 2021

Study: PMID:20616000
Set type: gene signatures collected for Huntington's disease research
Resource: https://www.hdinhd.org/

Genes (417):
ABAT, ABCA1, ABI1, ABLIM1, ACACB, ACKR3, ACOX1, ACSBG1, ACSS3, ADD3, ADGRA3, ADGRG1, ADH5, ADORA2B, AEBP1, AFF1, AGT, AHCYL1, AHCYL2, AHNAK, AKR1C1, AKR1C2, AKR1C3, AKR1C4, ALDH1A1,
ALDH1L1, ALDH2, ALDH4A1, ALDH5A1, ALDH6A1, ALDH7A1, ALDH9A1, ANP32E, ANXA4, ANXA5, APLNR, APOE, AQP1, AQP4, ARHGAP12, ARHGAP5, ARHGEF26, ARHGEF6, ASPH, ATP1A2, ATP1B2, ATP6V0E1, AXL, BAALC, BBOX1,
BCAR3, BCL2, BDH2, BMP7, CA10, CAPN2, CARMIL1, CASC3, CASP7, CAT, CBS, CCNG1, CD302, CD36, CD59, CD63, CD81, CD99, CDC42EP4, CETN2, CHPT1, CHRDL1, CLDN10, CLU, CMTM6,
CNN3, CPE, CPNE3, CRB1, CRYL1, CSGALNACT1, CSRP2, CST3, CTNNA2, CTSH, CYP2J2, DAG1, DBI, DCAF13, DDAH1, DDAH2, DDIT4, DECR1, DERA, DGLUCY, DHRS3, DPYSL3, DRC9, DTNA, DYNLT1,
ECI2, EDNRB, EFEMP1, EGFR, ELAVL1, ELK3, ELOVL2, EMP2, EMX2, EPB41L2, EPHX1, EPS8, ERBIN, ERLIN2, ETNPPL, EZR, F3, FABP7, FADS1, FADS2, FAM107A, FAM13A, FARP1, FCGRT, FERMT2,
FGF2, FGFR3, FKBP5, FLRT2, FNBP1L, FOXO1, FPGT-TNNI3K, FSTL1, FTL, FUT9, FXYD1, FYN, GALNT10, GATM, GFAP, GJA1, GLI3, GLUD1, GLUD2, GLUL, GMNN, GMPR, GNA12, GNA13, GNAI2,
GNG12, GNG5, GNG5B, GOLIM4, GOLM1, GPC5, GPR137B, GRAMD1C, GRAMD2B, GSTM1, GSTM2, GSTM5, HADH, HADHB, HDAC1, HEPH, HIF1A, HMGB2, HNMT, HSD17B6, HSDL2, HSPB8, HTRA1, ID4, IGFBP7,
IKBKB, IL17RB, IL33, INHBB, ITGA6, ITGA7, ITGB4, ITGB5, ITM2C, ITPKB, ITPR2, ITSN1, JAM2, KANK1, KAT2B, KCNJ16, KCNK1, KCNN3, KDM3A, KIAA1549L, LAMB2, LAMC1, LAPTM4A, LEPROT, LHFPL6,
LIFR, LIMK2, LPP, LRIG1, LRP10, LRP4, MAGI2, MAOA, MAOB, MAPK9, MAPRE1, MARCKS, MAT2A, MATN2, MBOAT2, MDFIC, MERTK, MID1, MLC1, MLF1, MRPL13, MSN, MT1X, MT2A, MT3,
MYBPC1, MYO10, NCAN, NCBP2, NCBP2L, NDP, NDRG2, NEBL, NEK7, NFE2L2, NFIB, NLK, NOTCH2, NPAS3, NPC2, NPL, NQO1, NR2E1, NTRK2, NTSR2, NUPR1, NXN, NXT2, OSBPL11, PAICS,
PAK1, PALLD, PAMR1, PARD3, PAX6, PBXIP1, PCSK5, PDGFC, PDGFRA, PDHA1, PDK4, PDLIM3, PDLIM5, PDZD2, PDZRN3, PEA15, PHKA1, PIK3C2A, PITPNC1, PLCD1, PLEKHF2, PLOD2, PLPP3, PLSCR4, PLTP,
PMP2, PNRC1, PNRC2, PON2, PPP1R3C, PRCP, PRDX6, PRKACB, PRKX, PRKY, PRMT8, PRODH, PRRX1, PSAT1, PTN, PTPRS, PTPRZ1, PTTG1IP, PYGM, RAB13, RAB31, RAMP1, RARRES2, RASL12, RBM12,
RBP1, RGCC, RGS20, RGS4, RHOBTB3, RHOC, RHOQ, RIDA, RIN2, RXRA, RYR3, S100A1, S100A13, S1PR1, SAP30, SCLY, SCRG1, SDC2, SDC4, SDS, SEC11A, SELENBP1, SEPTIN2, SERP1, SERPINE2,
SLC14A1, SLC16A1, SLC19A2, SLC1A2, SLC1A3, SLC1A4, SLC25A14, SLC2A10, SLC30A1, SLC35G2, SLC3A2, SLC4A4, SLC6A1, SLC7A11, SLCO1C1, SMAD2, SMOX, SNTA1, SNX5, SNX7, SORBS1, SOX2, SOX9, SPARC, SPARCL1,
SPON1, SRI, SRPX, SSPN, STMN1, STOM, STON1, STON1-GTF2A1L, SUCLG2, TAB2, TCEA1, TCF7L2, TGFBR3, TGIF1, TIMP3, TJP2, TLR4, TMBIM6, TMEM100, TMEM123, TMEM176A, TMEM176B, TMEM255A, TMEM47, TMEM94,
TMEM9B, TMT1A, TNIK, TNNI3K, TNS3, TOB1, TOR1AIP1, TP53BP2, TPD52L1, TPP1, TRIL, TRIP6, TRPS1, TSC22D1, TSPAN3, TSPAN6, TST, TTYH1, TUBB2B, TXNIP, UNG, USP46, VAMP5, VCAN, WASF3,
WFS1, WLS, WWTR1, YAP1, YES1, ZBTB20, ZC3HAV1, ZCCHC14, ZFHX3, ZFP36L1, ZFYVE21, ZHX2, ZHX3, ZIC2, ZNF217, ZNF423, ZNF667
